# Busulfan-9 mg/kg in Corn Oil-Rat-Liver-5d

Organism: Rattus norvegicus
Source: Enrichr library DrugMatrix
Set type: genes differentially expressed in rat or human cells and tissues after a compound
Resource: https://ntp.niehs.nih.gov/drugmatrix/

Up-regulated or higher (324):
Abcb6, Acadm, Acat1, Acox2, Acsm2, Adtrp, Agpat2, Ahcy, Akr1c14, Alad, Amfr, Ang, Anpep, Apoa2, Araf, As3mt, Asgr2, Atp5f1a, Atp5mc2, Atp5mf, Atp5po, Atraid, Azgp1, Baat, Babam2,
Bcap31, Bckdhb, Bola1, Bri3, Brk1, Bzw1, C1galt1c1, C1h11orf58, C1qa, C4bpb, C5h1orf210, C5h1orf50, C5l1, Cars1, Cd302, Ceacam9, Cept1, Cfi, Chchd3, Chpt1, Churc1, Cldn3, Clpp, Cmbl, Cmc1,
Col18a1, Commd5, Commd6, Cope, Cops4, Copz1, Cox17, Cox7b, Cp, Cpb2, Cpt1a, Cpt2, Csde1, Cstb, Ctsl, Cyb5a, Cycs, Cyp2e1, Cyp3a18, Cyp3a23-3a1, Cyp4f6, Dars1, Dcxr, Dgat2, Dio1,
Dnajb9, Dnajc15, Dnajc3, Dnase1l3, Uox, Dph3, Dpyd, Dram2, Dusp11, Ece1, Echs1, Eci3, Eef1b2, Eif2s1, Eif2s2, Eif3h, Eif4a1, Eif4e, Enpp2, Erap1, Erlin1, Etfb, F5, Fabp7, Fahd2a,
Farsb, Fcf1, Fetub, Fmc1, Fmo3, Fmo5, Ftcd, Fth1, Furin, Fyttd1, Gabarap, Gamt, Gch1, Gchfr, Gga3, Glrx3, Gls2, Glul, Glyatl2, Gne, Gnpnat1, Grpel1, Gtf2h5, Haao, Hacl1,
Hadhb, Hdip1, Herpud1, Hexa, Hmgb1, Hp, Hrg, Hsbp1, Hsd17b10, Hsd17b2, Hsd3b7, Hspa8, Hspe1, Icam1, Id2, Inmt, Irf7, Irf9, Itih4, Itm2c, Itpa, Jade1, Jpt2, Jtb, Kcna2,
Klkb1, Lactb2, Lars1, Lipc, LOC679725, Lsr, Mag, Map2k5, Mbl1, Mcrip2, Med21, Mrpl11, Mrpl18, Mrpl27, Mrpl41, Mrpl43, Mrpl53, Mst1, Mtarc2, Mtss1, Naxe, Ndufb10, Ndufb11, Ndufb7, Ndufs2,
Ndufv2, Nedd8, Nit2, Nop10, Npc2, Npm1, Nrbp2, Nsun2, Nudt16, Nupr1, Orm1, Os9, Ostf1, Papolb, Pbld1, Pcca, Pdcd6ip, Pdia4, Pdia5, Pfdn1, Phpt1, Pitpnb, Pmpca, Pnpt1, Polr2i,
Pon2, Pop5, Popdc2, Ppp1cb, Ppp4r3a, Psma5, Psmb3, Psmb7, Psmc2, Psmc4, Psmd12, Psmd2, Ptcd3, Pts, Puf60, Rab11a, Rab17, Rab29, Ran, Rasgrp2, Rbbp7, Rbis, Rbm10, Rbp1, Rcl1,
Retreg1, Rida, Rnase4, Rnaset2, Rnf139, Rpl10, Rpl10a, Rpl23, Rpl29, Rpl32, Rpl35a, Rpl39, Rps10, Rps11, Rps15, Rps17, Rps19, Rps20, Rps3a, Rps5, Rps6, Rps7-ps20, Rps8, Rreb1, Rsl1d1,
S100b, Sar1b, Sat2, Sdc2, Sec11a, Selenbp1, Selenof, Selenoh, Selenow, Sephs2, Septin2, Serpina3m, Serpina7, Serping1, Shmt2, Slc10a1, Slc22a1, Slc37a4, Slco2b1, Smim26, Smim7, Smpdl3a, Snrnp25, Snrnp27, Snrpel1,
Sparc, Spcs3, Stard10, Stat2, Stat3, Sult1a1, SULT1C1, Sult2a1, Tarbp2, Tars1, Tbca, Tcp1, Tfam, Tgoln2, Timm10, Timm13, Timm8a1, Tm4sf4, Tm9sf2, Tmed2, Tmed7, Tmem14c, Tmem150a, Tmem223, Tmem256,
Tmem50a, Tmt1a, Tnf, Tpsb2, Tram1, Trpm7, Tst, Tyrobp, Ube2l6, Ugt2b15, Ung, Uqcrh, Urah, Urod, Use1, Uso1, Usp3, Uxt, Vdac2, Vps29, Vps51, Vrk3, Ythdf3, Zc3h15-ps3

Down-regulated or lower (276):
Abcb11, Abcc6, Abi1, Acaa1b, Acadl, Acadvl, Acly, Acox1, Acp2, Acsl1, Acsl3, Acss2, Acta2, Adh1c, Akr1a1, Akr1d1, Akr7a3, Alas2, Alb, Aldh3a2, Aldh6a1, Amacr, Apcs, Apoa1, Apoa5,
Apoe, Arf5, Arhgef19, Asic3, Tat, Atp2b1, Atp5f1c, Atp5f1d, Atp5mc3, Avpr1a, Bkgd, Btbd2, Btf3, Btg2, C13h1orf115, C1qb, C3, C4bpa, C9, Ca3, Canx, Cavin3, Ccdc47, Ccl6, Cd74,
Cdc42, Cdc50a, Cdh1, Cebpa, Cideb, Cisd1, Clec4f, Clpx, Clu, Comt, Copb2, Cops9, Csad, Csrp1, Cth, Cul3, Cxxc5, Cyp1a2, Cyp2a2, Cyp2c11, Cyp2c22, Cyp2c6, Cyp51, Cyp7a1, Dapk1,
Ddc, Dhtkd1, Dmgdh, Dnpep, Dpys, Dynll2, Ebp, Ebpl, Ehhadh, Ei24, Eif4g2, Eif5, Ephx1, Erp29, Ethe1, F10, Fabp1, Fads1, Fads2, Fah, Fasn, Fbp1, Fbxo9, Fbxw5, Fcgrt,
Fdft1, G0s2, G6pc1, Gbe1, Gc, Gck, Gckr, Gda, Gdi2, Ghdc, Gjb1, Gk, Glod5, Gnmt, Grhpr, Gsta2, Gstm1, Gsta3, Gstt3, Hal, Hmg20b, Hmga2, Hmgn1, Hsd17b6, HSD3B, Hspa5,
Ibsp, Idi1, Immt, Inhbe, Insig2, Itih3, Khk, Pnp, Kynu, Lamtor1, Laptm4b, Ldha, Ldhal1, Lhpp, Lman1, LOC120101643, LOC685548, Lrp1, Marchf6, Mdh2, Me1, Mgst1, Mif, Mlycd, Mpnd,
Mrfap1, Mrpl15, Mrpl16, Mrps12, Mrps5, Mrps7, Msmo1, Mtarc1, Mvd, Mvk, Mxd4, Napa, Ncln, Ndufs7, Nfe2l2, Nipsnap3a, Nme2, Nnt, Notch2, Nrep, Nsdhl, Nudt4, Otc, Pah, Pcbp1,
Pck1, Pdia3, Pecr, Pemt, Pgap6, Pgk1, Pgrmc1, Pgrmc2, Pklr, Plaat3, Plbd2, Plg, Pmvk, Pnrc1, Pon1, Ppif, Ppp1r3c, Prdx2, Prdx4, Prg2, Prlr, Prph, Psma1, Psma4, Psmb10,
Psmc1, Psmd4, Pttg1ip, Pxmp4, Pyroxd2, Rab5if, Rad23b, Rarres2, Rbm8a, Rcbtb2, RGD1565157, Rnf10, Rpsa, Rrbp1, RT1-Da, S100a9, Sc5d, Sccpdh, Scp2, Sdhb, Secisbp2l, Serpina10, Serpina3c, Serpina3n, Sert1,
Shfl, Sigmar1, Slc22a18, Slc25a20, Slc25a25, Slpi, Smad5, Snw1, Sod1, Spp2, Sqor, Srd5a1, Srsf11, Ssr2, Stac3, Sub1, Suclg1, Sult1e1, Sumo3, Swi5, Sypl1, Tacr1, Tagln2, Tent2, Tfrc,
Tln2, Tmbim6, Tmem176a, Tmem205, Tmem53, Tmem97, Tprg1l, Tpt1, Tsc22d1, Tsen34, Tsku, Ttc13, Tubb4b, Txn1, Ube2b, Ubl3, Upb1, Vegfa, Vkorc1, Vtn, Wbp2, Wfdc2, Yipf1, Zfp36l1, Znrf1
